CPC002 VCAP 24H-wortmannin-10.0
Homo sapiens, Enrichr library LINCS L1000 Chem Pert

Set type: genes differentially expressed after treatment with a drug or compound
Resource: https://clue.io/

Up-regulated or higher (57):
AASS ACO2 ACTL7A ADCK2 AICDA ALDH3A2 ALDH6A1 ALG12 ALOX5AP APAF1 ARHGAP19 ARHGEF17 ATF7IP ATP2B1 ATP2B3 ATP6V0E1 ATXN10 AVEN BBS7 BRD3OS CASP6 CCDC92 CCNA2 CRLF1 CTAGE11P
CTF1 CTSB CYP1A2 CYP2R1 DPT EEF1A2 ERG ETF1 FAH FERMT2 HS6ST1 HSPA1L IFT74 IL6ST INF2 ING1 INVS JPT2 KDM3A LMO4 LOXL2 LRFN4 MARS1 MTCL1 NEUROG3
NPAS1 RPAIN SASH3 SPICE1 TBC1D1 ULK2 YME1L1

Down-regulated or lower (141):
ANKRD36BP2, APAF1, P4HA2, ARHGAP26, CES3, LAGE3, FOLH1, PKLR, ABHD2, ADGRE3, GUCY1A2, ATP6AP2, ITCH, CCL5, CD86, CALU, CD84, ANKRD12, TGFBR2, BAD, PIP4K2B, ANXA5, ARL1, KLK13, RAB11FIP2,
ARSB, ADAMTS7, FRAT1, H2BC5, BTN3A1, PTPRC, CGRRF1, ARAP3, CNOT4, KHDC4, APPBP2, ARMC8, ASNS, HROB, GORASP2, ITIH4, GUCA2B, CDK2, ADCY1, TIMM17B, H2AZ2, LSR, H2AC8, ANKRD2, GSTA1,
ITGB5, DUSP3, RPN1, MYL9, ANXA2, CHIC2, EGFR, EIF5A2, STAT5B, ARHGEF40, ALOX12B, ANKRD27, ACTB, IL1B, NOP14-AS1, JMJD6, EED, OXCT1, FUBP1, GABRA5, ANO10, GPX7, GDF2, GMIP, ADAM5,
ALOX12, DBN1, CALR, GPR25, GPATCH3, KIF14, CELA2B, CYP2D6, CENPA, FRAT2, COA1, GFI1B, CLDN9, ZC2HC1C, ARFGEF2, ATP5MJ, DDOST, TOR1A, YJU2, CDC16, FGF18, CD47, GNAS, ARHGEF10, LYRM1,
ARHGDIB, HNRNPC, ELMO1, CDH18, GAP43, TRAM2, AP4S1, AMD1, CDKL5, ATP6V1D, GTF2A1, DEGS1, ASB1, ATP6V0A1, GRK3, BOP1, PSME2, CNIH1, EDA2R, DAXX, ACTR5, FERMT2, FGFR2, WSB2, DNAJC9,
FAM215A, SACK1E, CDK14, CASP10, GABRG2, ITM2B, DDX28, CFLAR, ACOT13, GK, TFDP1, FKBP15, B3GAT3, WASF3, COL4A6, COL5A1
